LIMK2 knockdown 96h A375
Homo sapiens, Enrichr library L1000 Kinase and GPCR Perturbations

Set type: genes differentially expressed after knockdown, knockout, mutation or overexpression of the named gene
Resource: https://clue.io/

Up-regulated or higher (300):
ABCC8, ABL1, ACHE, ADGRV1, ADM2, AGBL3, AHI1, AKAP1, AMBRA1, AMELX, AMOT, ANKS1B, ANO2, ARHGEF4, ASIC3, ATP1B4, ATP2A2, ATXN8OS, B3GALT2, BMP4, BTC, C22orf46P, C2orf72, C3orf36, C5AR2,
CA5BP1, CACNA1C, CACNA1E, CACNA1G, CAMK2B, CC2D1A, CDADC1, CDK13, CDK20, CEACAM21, CEP104, CHIA, CHRNA1, CLOCK, CMKLR1, CNNM1, CNNM2, CNR2, CNTLN, COQ8A, CPLANE1, CPT2, CRHR1, CRX, CRYGD,
CSDC2, CTNNBIP1, CUL3, DDX52, DHX34, DIAPH2, DISC1, DNAH9, DNAJC28, DOP1A, DRICH1, DYNC2H1, EEF1G, EFR3B, EIF3H, EMC1, ENTREP2, EPS15L1, ERBB3, ERP44, EXOG, EZH1, FAM106A, FAM224A, FASLG,
FBXO11, FBXW10B, FCHO1, FICD, FLJ20712, FLJ21369, FUT9, FZD1, GABRA4, GABRB1, GCK, GHRHR, GIPR, GJA9, GLI2, GLRA3, GNL3L, GNRHR, GOSR1, GPATCH4, GPR25, GPX5, GRIA1, GRIA4, GRIN1,
GSTCD, GTPBP1, H4C4, H4C7, H6PD, HCN4, HCRTR2, HEATR6, HECW1, HESX1, HLA-A, HNF4A, HS6ST1, HTR1A, ICAM5, ICOSLG, IDE, IFNA4, IFNAR1, INSRR, IP6K1, IVD, JAK3, JMJD4, KAT2A,
KDM2A, KIAA0319, KIR2DS4, KLF8, KPNA1, KRT32, KRT84, LDHB, LFNG, LINC03124, LOC100131510, LOC100505960, LOC257152, LOC284244, LOC389906, LRAT, LRCH1, LRP2BP, LRRC14, LRRN2, LY6G6C, MAGOH2P, MAML3, MAP2K7, MAP3K9,
MAPK4, MAPKBP1, MARK2, MAU2, MBTD1, MCAT, MED14, MED23, MED9, MIP, MNAT1, MORC3, MR1, MSH4, N4BP1, N4BP2L2-IT2, NCOA2, NOS1, NPVF, NTSR2, OBP2A, OMP, OPRK1, OR10C1, OR2B6,
OR2F1, OR2J2, OR3A1, OR5I1, OSBPL7, OTOF, OVOL1, PAPOLG, PCDH11X, PCDH11Y, PCDHGA9, PCSK6, PDC, PDE12, PHF20L1, PHLPP1, PIAS1, PIK3CG, PIWIL2, PLA2G2F, PLA2R1, PLCH2, PODNL1, POLDIP3, POU2F1,
PPP1R13B, PPP1R37, PRKG1, PRR14L, PSG11, PSKH1, PTGDR, PWP2, QRICH1, RAB35, RAB3GAP1, RALGAPA1, RALYL, RANBP10, RANBP3, RARG, RARS2, RBM8A, REPS1, RFX1, RGS11, RIMS2, RLBP1, RNASEL, RNGTT,
RPA4, RPL7, RPS29, RSBN1, RSPH6A, RYR2, SACM1L, SARDH, SART3, SCAI, SCAMP5, SCLY, SCNN1D, SEMA3E, SEPTIN4, SERPINB13, SIK2, SLC13A2, SLC22A14, SLC25A17, SLC25A30, SLC2A9, SLC4A5, SLC66A1, SLC7A4,
SMAD5-AS1, SP2, SPATA31F2P, SPIN2A, SPTBN4, SRY, SYT5, TAF2, TAF6L, TAP2, TAPT1, TEP1, TGFB3, THOC2, TLL1, TMEM63A, TNKS, TNNI3K, TNR, TP53BP1, TP73, TRAPPC11, TRIB1, TRPC2, TTC21B,
TUBGCP4, TULP1, TUT4, UBE2J1, URB1, USP11, USP9X, VENTXP1, VEZT, WHRN, WSCD2, XRCC6, ZFTRAF1, ZNF224, ZNF225, ZNF254, ZNF257, ZNF280D, ZNF391, ZNF407, ZNF518A, ZNF682, ZNF695, ZNF79, ZNF81

Down-regulated or lower (300):
ACOT11, ACRV1, ACSBG2, ADAM20, ADAM5, ALDOAP2, ALK, ALLC, APBB3, APOA4, ARFRP1, ARIH2, ASAH1, ASMTL-AS1, ATMIN, ATP8B3, AVPR2, BIN3-IT1, BMP10, BORCS6, BORCS8, BRAF, BTK, BUD31, C13ORF41,
C19orf73, CADM3, CAMK2A, CASC3, CASR, CASS4, CCDC9, CCHCR1, CCT8L2, CCZ1, CD40LG, CDC25C, CEP250, CEP63, CETN1, CGGBP1, CHAT, CIAPIN1, CNOT8, CNTN6, COL19A1, CRH, CRHR2, CRYBA4, CRYBB2,
CSNK1A1, CST8, CT62, CTNNA1, CYLC1, CYLC2, CYREN, DBNDD1, DCLK2, DDX4, DENND6B, DGCR11, DUS4L, EFCAB11, ELP6, ETFB, F2RL3, FAM153A, FAM182B, FAM3A, FAM66D, FBXL8, FBXO24, FBXO38, FCN2,
FEV, FGF8, FKBPL, FLT3LG, FOXN3-AS2, FOXP3, FRS3, FSHR, GABRQ, GABRR2, GBX2, GCC1, GEMIN2, GFPT1, GFRA3, GK2, GNAT1, GP6, GPR135, GRAP, GRK1, GSN-AS1, GTF2E2, GUCA1B, H2AC16,
H2AC4, H4C13, HEMK2, HLA-DRB4, HNRNPA3P1, HOXA4, HOXD9, HSPB1, HTR3B, HTR6, HTR7P1, HTRA2, IARS2, IKBKB, IL2, IL3, IL4, INSL6, ITGB3, KCNA10, KCNC4, KCNJ5, KCNQ3, KIF1C, KIR2DL1,
KIR3DX1, KLHL36, KRT37, LMBR1L, LOC100130331, LOC100287483, LOC100507284, LOC100507619, LOC220077, LOC80054, LRRC37BP1, MAGEB4, MALT1, MAPKAPK5-AS1, MASP1, MC5R, MED7, MEPE, MKRN3, MOCS2, MOSPD3, MPV17, MRPL40, MRPS22, MUS81,
NCAPD2, NDUFA2, NDUFAF5, NECAB3, NEK2, NEU2, NF2, NGRN, NKX6-1, NLRP1, NOL10, NPAS3, NPY2R, NUDT7, ODF1, ONECUT1, OPN1SW, OR11A1, OR1F1, OR2H1, OR3A2, OR7A17, OTUD7B, PARP2, PCDHA3,
PCDHA5, PDCD2, PDE11A, PDHA2, PEAK1, PFDN1, PFKFB4, PFN1, PHAF1, PHKG2, PHLDB1, PIAS2, PIDD1, PIGO, PIK3C3, PIK3R4, PIN1, PIN1P1, PLA2G3, PLCG1, PMS2P1, POLG2, POLL, POLR3D, PPP1R2C,
PRAMEF11, PRKCE, PRKN, PRPS1L1, PRUNE1, PTPN6, RAB1A, RAB8B, RABL6, RASSF8, RBMXL2, RDH8, RGS6, RNF14, RNF17, RNF31, ROBO4, RPL21, RPL23A, RPL32, RPL37, RPL41, RPL9, RPN1, RPS10,
RPS18, RPS23, RPS3A, RS1, RSU1, RXRB, SCAND2P, SCN5A, SDHB, SGF29, SHCBP1L, SIRT5, SKP1, SLC24A1, SLC25A40, SLC25A46, SLC2A4, SLC30A3, SLC38A7, SLC39A9, SLC6A2, SLC9A3, SLCO1A2, SMCP, SNX19,
SNX6, SOCS3, SOCS7, SOX1, SPACA1, SPAM1, SPANXC, SPATA31C2, SPTAN1, STOML1, SYNGR4, TAAR5, TADA3, TBL2, TBP, TCF3, TDRD1, TESPA1, TEX13A, TIGD6, TMCO1, TMEM143, TMEM186, TMUB2, TOP3A,
TRBV10-2, TRGV5, TRMO, TSSK1B, TTC1, TUB, UCP3, USP49, WIPF2, WNT10B, XCR1, ZBTB22, ZCCHC14, ZCCHC4, ZHX3, ZKSCAN3, ZNF197, ZNF276, ZNF280B, ZNF384, ZNF592, ZNF613, ZNF639, ZPBP, ZXDB
